# NEFH

Organism: Homo sapiens
Source: CM4AI KOLF21J CRISPRi Gene Perturbation Atlas, Harmonizome

Up-regulated genes (252):
GSKIP, SGCA, DPPA5, EAPP, MYOC, ZNF221, GPER1, SLX1A, PRB4, MDFIC2, C10orf67, SPP2, ST18, OTOG, HTR3C, CD300A, SPMAP1, BGN, TXNDC11, RGS6, OR56A3, OR56A4, PLCL2, LILRB5, IL40,
WTAP, ELFN2, S100A5, BFSP2, GNGT2, HPX, SLC7A13, FERMT1, FGFBP2, PKDREJ, CDCP2, ALX4, MAML3, LMNTD1, SYT5, GJD2, ZER1, SIGLEC15, ACTL10, LHX3, LOC102724877, CD69, CEACAM6, GPR62, KCNE2,
ZNF512, ERVW-1, TRIM50, OR2D2, PIGG, CD52, MUC1, PDE1B, C5AR2, MBLAC1, LRRC8B, CATIP, LRIT3, OR6B1, TNK2, STK32A, CLEC4D, MYPN, TMCO2, PLEKHS1, RASSF10, CTSW, PF4V1, UTS2R, THEM4,
VWA3A, NKAIN3, WDTC1, GRAPL, RBCK1, CREB3L3, THOC2, SYCP2, RHEX, LOC124903233, NMUR1, ARL13A, WT1, KLLN, SELENOI, NFIX, ROPN1B, PPP1R14C, BHLHA9, CRHR1, CHRNG, PANO1, CH25H, C3orf80, TLR7,
ETV3L, TANGO6, TAS2R5, TSSK6, LNX1, NHLRC4, H3-7, PCDH12, UCP1, BIN2, PRRT1B, ANGPTL8, FUT6, CD8B, PKD2L1, NXPE1, ACSM5, C1orf162, DIO1, SPX, ENTPD3, HOXB1, TAF7L, LYPD6B, PJA1,
GMNC, DPRX, TIPARP, SYT4, SHQ1, MAST1, CHRD, GATA2, ABCC9, ZNF490, TSPAN1, MFAP5, FAM187B, MLIP, GATA1, CIMIP7, PTGS2, BKGD, ZNF705D, ITPR2, GOLGA8J, SIX3, ZAP70, ZNF662, C10orf53,
TST, FAM209A, GLOD5, OR51M1, MYL10, NAV1, APOL3, CACNB2, NYAP1, ATP6V0D2, GPR26, DYDC1, CERS3, CYP4A22, SBSN, NIPAL4, CHCT1, CACNG2, ALG10B, NMUR2, GRM8, ST6GALNAC1, RACGAP1, MCM2, SHISA2,
SGO1, LOC124906892, ALDH3B1, TMPRSS11F, HMGCLL1, CFAP107, NT5C1B, SYT15, ARL5C, C10orf120, TFEC, MYADM, KLRF1, ABCC12, LHX9, ADPRS, CIMAP1B, PTH1R, DDX53, CLEC20A, PCDHB6, PITX2, EDNRB, HORMAD1, TPPP,
OTOGL, RAMACL, C2orf78, TAS2R50, PRSS36, SYT13, SAMD11, THBD, CCDC166, DMBX1, CLCN3, GARIN1A, CLCF1, PLA2G5, C1orf141, SLC5A7, CFAP276, RGS4, MUC5B, EVA1C, PKP1, CBX8, C8orf90, OR2L2, TAF4B,
PSG8, GLT6D1, ACP4, GRAMD2A, KCNK15, COLEC10, RHOXF2B, TPTE, CYP1A1, ADAM29, ST6GALNAC2, SUSD2, KCTD3, KCNV1, ABCA10, ASB10, KRABD3, SKA1, MYOZ2, ENTHD1, FAM167A, GNG8, HSH2D, DDX17, TEAD2,
CCNI2, WFDC6
